sulfinpyrazone-1574
Homo sapiens, Harmonizome dataset CMAP Signatures of Differentially Expressed Genes for Small Molecules

Set type: small molecule perturbation
Association: gene-small molecule associations by differential expression of gene following small molecule perturbation
Measurement: gene expression by microarray

Increased expression (98):
CCNL2, CHRNB2, COPS8, PTK2, SOX4, PARP16, WWP2, NRIP1, MRTFA, ACAN, IL27RA, NDRG2, ANKRD46, NHEJ1, RNF141, NKTR, CHEK1, GRIP2, LONRF3, ZNF408, MACIR, TMEM40, MYO1C, GPR137, RIPK1,
KDM5A, CD300A, OR7E156P, CTNS, SPART, ADM2, CR1, MRM1, POP1, BATF3, KPNB1, GALNS, AKR7A2, ALDH3B1, SIRT6, IL1RAP, SCD5, ITGAM, USB1, BMAL1, CANT1, FBXL4, ZSWIM1, FGFR1, IFT25,
LPCAT3, RPL10, REC8, USP2, PRRC1, MLXIP, HOOK2, PIP4K2B, GTF3C2, EXOC7, THY1, GNB5, ZNF280D, LILRB3, YJU2, SEMA4F, USP20, SIGLEC7, APOBEC3C, TFPT, DEAF1, GMEB1, ZNF783, ELK1, RAD17,
MOSPD3, HOXA10, NUDT1, HFE, ZIM2, ACTA2, CTRC, WWOX, FASTK, ACTR3B, HTT, ACIN1, ACAA2, ATP6V1D, MBD1, OTULINL, MPP3, RECQL4, MPDU1, TRA, MZF1, USP34, GLRX3

Decreased expression (100):
RPRD2, ZNRD2, REEP4, LMBR1L, NPIPB15, ATP8B1, PAF1, UFSP2, CTAGE9, MSL2, TRIM45, ANAPC2, CLTCL1, RIC8A, C11orf68, GUSBP3, EIF2AK2, RAB5B, ZNF212, ABCA11P, CDR2, ZNF629, MTERF1, ZNF669, MBIP,
TUBA3C, IRAK4, ZCCHC10, AACS, PSME3IP1, GTF2F2, ZNF611, DDX54, SLC50A1, MAST3, NFKBIA, TVP23B, SLC9A1, LRCH3, TAC3, SLPI, DMXL1, PCNX4, ADAMTS9, DPF2, CDC25B, UBIAD1, SRBD1, SLC9A8, RPL23AP32,
EGR3, FAM50B, TOPORS, LRP3, BBOF1, UBQLN2, RABGGTA, CNP, IFT88, ASB13, GTF3C4, UBQLN4, NIP7, DHDDS, RAB11FIP5, CD82, GBP2, CHUK, SUSD6, RIDA, STK39, THBS4, HSPBP1, WRN, MED24,
RAB1B, KDELR1, SYT13, CTSH, OGFRL1, PCOLCE2, PAK1IP1, SPR, CRNKL1, EXOSC7, FAM222B, NOTCH1, ZNF197, GAB2, NR1H2, P2RY2, TRIM66, SUPT5H, CEND1, PIP4K2C, RRAGA, BCOR, NEDD8, RBM7, CHST2
